# LJP008 HA1E 24H-vorinostat-10

Organism: Homo sapiens
Source: Enrichr library LINCS L1000 Chem Pert
Set type: genes differentially expressed after treatment with a drug or compound
Resource: https://clue.io/

Up-regulated or higher (210):
AAMDC, ABCC3, ABCD3, ABCG1, ABCG2, ABHD2, ABLIM1, ACOT7, ADCY9, ADGRG2, ADRB2, AGT, AKR1B10, AKR1C1, AKR1C2, AKR1C3, ALDH3A2, ALDOC, ANKS1A, AREG, ARHGAP29, ARL3, ASAH1, ASMTL, ATF3,
ATP1B1, ATP5IF1, AVPI1, BAMBI, BCL11B, BLVRB, BTG1, CA2, CASP7, CAV2, CCND3, CCNG2, CD24, CD36, CD55, CDH1, CDKN1A, CERS6, CES1, CFD, CHGB, CHMP1B, CHST15, CLDN18, CLTB,
CPD, CRABP1, CREM, CRISPLD2, CSTA, CTR9, CXADR, CYFIP2, CYP26B1, DDIT4, DDX10, DNAJC12, DNAJC6, DUSP6, EDNRB, EEF1A2, EFHD1, ELOB, ENPP1, EPAS1, EPHX1, FABP5, FADS3, FBXO2, FKBP1B,
FOLR1, FOXO4, FYN, G6PD, GDF15, GDPD5, GLO1, GLRX, GM2A, GMCL1, GRK5, GSTA1, GSTM3, H1-2, H2BC12, H2BC5, HDAC1, HEBP1, HERC5, HEY1, HEY2, HGF, HLTF, HOOK2, HOXA5,
HSD17B2, HSPA1A, IER3, IFI6, IMPA2, INSR, ISG15, ITM2A, JAG1, JARID2, KIAA0040, KIAA0513, KIF2C, KIF5C, KLHL24, LBH, LGMN, LIPA, LOC100272216, LTA4H, MALT1, MAN1A1, MAN2B1, MAPRE2, MEF2C,
MKNK2, MTUS1, MYO1B, NEBL, NFIL3, NHERF1, NME7, NOSIP, NPC1, NPTX2, NQO1, NQO2, OPN3, OSR2, PAPSS1, PAPSS2, PCDH9, PDCD4, PDE6D, PDPK1, PEG10, PLAAT3, PLAC8, PMAIP1, POLR1D,
PRAF2, PRDX1, PRDX2, PRKAR2B, PRKCZ, PSPH, PTEN, PTPN1, RAB11FIP1, RAB26, RAP1GAP, RAPGEF2, RBKS, RCOR1, REEP1, RGS2, RPA3, RPS21, RPS6KA1, RTN2, RTN3, SCGB1A1, SCNN1A, SELENOP, SGPP1,
SIX1, SKAP2, SLC67A1, SNN, SOX4, SPIB, SPINK2, SRD5A1, STAT1, STN1, STOM, STX1A, TAC1, TCF7L2, TENT5A, TFF1, TFRC, THBD, TIMP3, TIPARP, TKT, TPD52, TPD52L1, TSPAN13, TSPAN7,
TUBB2A, TUBB2B, TXNRD1, VAT1, VWA5A, WFS1, WIPI1, ZFP36, ZNF277, ZNF331

Down-regulated or lower (199):
TM4SF1, WSB2, ADAM12, SERPINA1, IGHD, DKK1, KCNE4, FIS1, HDGF, FNDC3B, TPM4, IGKC, PGM1, MICALL1, ECT2, IL7R, PLK1, P4HTM, RNH1, KEAP1, GRIA2, AOC1, NSMAF, LGR5, SENP6,
FOSL1, MSLN, PWP1, GBE1, EGF, SCUBE2, COL1A1, ZWINT, NFKBIA, TMEM47, CXCL10, SPAG4, KIF4A, CFLAR, ECPAS, CAPN2, KIF20A, GBP1, UFC1, NFKB1, PPIF, CFB, COL5A2, KPNB1, HOXB6,
ANXA1, PLTP, VCAM1, TPM1, FBN1, TNFAIP2, AVEN, SPRY2, FOXM1, DCTD, EMP3, NBN, LTF, FERMT2, STAT6, FZD7, SLC35F2, TCEAL4, SORBS3, EGFR, RPL10, CCL2, IGF1R, TNS3, AMIGO2,
BHLHE41, ADI1, BCLAF1, CDH2, IGFBP6, ITGAE, JCHAIN, MRPL15, IGLJ3, PAX8, SLC1A3, HDGFL3, COL1A2, HMGB2, COL6A1, NIBAN1, HOXB2, CBR3, PEA15, EDN1, MBNL1, UBE2C, TRAF1, DRAM1, CNPY2,
ACAT2, CDK4, IGLV3-19, IGHM, CAVIN1, CDC42EP3, CD200, CD58, MTMR2, MCM5, CCNB2, ANP32B, RCN1, GOSR1, RGS5, PYCR1, FHL2, LRRC41, RGS4, PTX3, CFI, CKAP4, PDGFC, GJA1, NMI,
IGL, MAP4K4, SPARC, CDH6, SRSF7, MSMB, MAP4K5, SUV39H1, SYNCRIP, BASP1, NME4, GUCY1B1, COPS7A, IRAK1, KLK11, RAD23B, SPOCK1, DOCK10, S100A2, TGFB1I1, OGFOD3, PHF11, ENC1, NNT, PLOD2,
IFI16, SELE, ZMYND11, MLLT11, SRSF2, NETO2, ESR1, P3H2, TLCD3A, PDGFA, FKBP11, EFS, PLP2, C6orf62, IGLV2-23, IFRD2, AK4, GLIPR1, ZFPM2, LOX, GALNT7, COL6A2, KLK10, TP53, MDK,
HOXB7, LOXL1, BEX4, IGKV3-20, MARCKS, SEMA3C, SUMO3, PSMB8, MAFF, CXCL11, IFNGR2, CBFB, PPIB, ZBTB38, POLE2, OXTR, DPYSL3, IFITM3, PDZK1IP1, PDZRN3, XBP1, CYTIP, HDDC2, KANK1
